# LJP009 HT29 24H-sunitinib-0.37

Organism: Homo sapiens
Source: Enrichr library LINCS L1000 Chem Pert
Set type: genes differentially expressed after treatment with a drug or compound
Resource: https://clue.io/

Up-regulated or higher (44):
ASAP2 F3 NPTX2 FOSL1 PDGFC EPB41L3 SMYD2 ACSL1 SDC2 EPCAM DDX10 RGS10 ASS1 CCN1 FGFR1 DLK1 ARHGAP29 PODXL KIF20A SLC26A2 DLC1 CAV2 CA2 SNX10 CAV1
COL2A1 MT1E ADAM9 TMT1A MT1F COL15A1 CAST AZGP1 SLC39A8 KIF14 ALDH1A3 FAS FOLH1 AURKA CHST2 FSTL1 MT1M SPARCL1 NELL2

Down-regulated or lower (52):
DACT1, PLP1, KRT6A, UBE2A, RNASE4, CD24, IFI44L, FGG, CCN3, HSPA1A, VCAM1, BASP1, TRIB1, SLC7A7, HES1, TFF3, CXCL10, SLC2A3, TMEM45A, DSP, CSTA, TOP2A, S100A9, ENO2, ATP1B1,
HLA-DQB1, FOXG1, ZFP36L2, ATP8A1, NFKBIA, ADH5, UBE3C, MX1, TOPBP1, DUSP6, HLA-DQA1, YME1L1, HPGD, PTGIS, S100A8, TCN1, AHR, GSPT2, G3BP1, AMIGO2, PSD3, TOMM70, PCP4, STAT1, VCAN,
KLF2, CEACAM6
